etanidazole-2510
Homo sapiens, Harmonizome dataset CMAP Signatures of Differentially Expressed Genes for Small Molecules

Set type: small molecule perturbation
Association: gene-small molecule associations by differential expression of gene following small molecule perturbation
Measurement: gene expression by microarray

Increased expression (99):
- ACE (angiotensin I converting enzyme)
- ADGB (androglobin)
- ADH1B (alcohol dehydrogenase 1B (class I), beta polypeptide)
- ADRA2C (adrenoceptor alpha 2C)
- ATP6V0A2 (ATPase H+ transporting V0 subunit a2)
- BCL9 (BCL9 transcription coactivator)
- BMP8B (bone morphogenetic protein 8b)
- BTF3P11 (basic transcription factor 3 pseudogene 11)
- CALB2 (calbindin 2)
- CDC25C (cell division cycle 25C)
- COL18A1 (collagen type XVIII alpha 1 chain)
- CREM (cAMP responsive element modulator)
- CRHR2 (corticotropin releasing hormone receptor 2)
- CYP3A43 (cytochrome P450 family 3 subfamily A member 43)
- DGCR5 (DiGeorge syndrome critical region gene 5)
- DGKG (diacylglycerol kinase gamma)
- DISC1 (DISC1 scaffold protein)
- DLC1 (DLC1 Rho GTPase activating protein)
- EFR3B (EFR3 homolog B)
- FAM174B (family with sequence similarity 174 member B)
- FDPS (farnesyl diphosphate synthase)
- FGFR2 (fibroblast growth factor receptor 2)
- FLJ11292
- FOXD2 (forkhead box D2)
- GFER (growth factor, augmenter of liver regeneration)
- GLP1R (glucagon like peptide 1 receptor)
- GMPR (guanosine monophosphate reductase)
- GPC1 (glypican 1)
- GRHL2 (grainyhead like transcription factor 2)
- GRIP2 (glutamate receptor interacting protein 2)
- GRPR (gastrin releasing peptide receptor)
- GUCY1A1 (guanylate cyclase 1 soluble subunit alpha 1)
- H2BC11 (H2B clustered histone 11)
- HAO2 (hydroxyacid oxidase 2)
- HCN2 (hyperpolarization activated cyclic nucleotide gated potassium and sodium channel 2)
- HPGD (15-hydroxyprostaglandin dehydrogenase)
- HTR2A (5-hydroxytryptamine receptor 2A)
- IGFBP5 (insulin like growth factor binding protein 5)
- KCNC1 (potassium voltage-gated channel subfamily C member 1)
- KCNF1 (potassium voltage-gated channel modifier subfamily F member 1)
- KCNMB4 (potassium calcium-activated channel subfamily M regulatory beta subunit 4)
- KCNN1 (potassium calcium-activated channel subfamily N member 1)
- KRT17 (keratin 17)
- KRT75 (keratin 75)
- LENEP (lens epithelial protein)
- LY6G6C (lymphocyte antigen 6 family member G6C)
- MAPK10 (mitogen-activated protein kinase 10)
- MICAL2 (microtubule associated monooxygenase, calponin and LIM domain containing 2)
- MTAP (methylthioadenosine phosphorylase)
- MTRF1L (mitochondrial translation release factor 1 like)
- MYL11 (myosin light chain 11)
- MYL4 (myosin light chain 4)
- NCAM1 (neural cell adhesion molecule 1)
- NOL3 (nucleolar protein 3)
- NPHP1 (nephrocystin 1)
- NRG2 (neuregulin 2)
- OTUD4 (OTU deubiquitinase 4)
- PARP12 (poly(ADP-ribose) polymerase family member 12)
- PBX2 (PBX homeobox 2)
- PDE8B (phosphodiesterase 8B)
- PEX16 (peroxisomal biogenesis factor 16)
- POU4F1 (POU class 4 homeobox 1)
- PPP1R3A (protein phosphatase 1 regulatory subunit 3A)
- PPP4R4 (protein phosphatase 4 regulatory subunit 4)
- PRDM9 (PR/SET domain 9)
- PRF1 (perforin 1)
- PRKCQ (protein kinase C theta)
- RAB6A (RAB6A, member RAS oncogene family)
- RERE (arginine-glutamic acid dipeptide repeats)
- RIPOR1 (RHO family interacting cell polarization regulator 1)
- ROM1 (retinal outer segment membrane protein 1)
- RPL18 (ribosomal protein L18)
- RPL23AP32 (ribosomal protein L23a pseudogene 32)
- SEMA4C (semaphorin 4C)
- SIGLEC8 (sialic acid binding Ig like lectin 8)
- SKP2 (S-phase kinase associated protein 2)
- SLC12A3 (solute carrier family 12 member 3)
- SLC15A1 (solute carrier family 15 member 1)
- SLC35D2 (solute carrier family 35 member D2)
- SLIT3 (slit guidance ligand 3)
- SPAM1 (sperm adhesion molecule 1)
- SSTR5 (somatostatin receptor 5)
- STS (steroid sulfatase)
- TAPT1 (transmembrane anterior posterior transformation 1)
- TAT (tyrosine aminotransferase)
- TEDAR (terminal epidermal differentiation associated RNA)
- TENT5C (terminal nucleotidyltransferase 5C)
- TESMIN (testis expressed metallothionein like protein)
- TGFB1 (transforming growth factor beta 1)
- THAP10 (THAP domain containing 10)
- THPO (thrombopoietin)
- TNFRSF12A (TNF receptor superfamily member 12A)
- TRAPPC9 (trafficking protein particle complex subunit 9)
- TRD (T cell receptor delta locus)
- TYMP (thymidine phosphorylase)
- UPK2 (uroplakin 2)
- WNT16 (Wnt family member 16)
- ZNF639 (zinc finger protein 639)
- ZNF710 (zinc finger protein 710)

Decreased expression (99):
- TBC1D17 (TBC1 domain family member 17)
- CDR2L (cerebellar degeneration related protein 2 like)
- MXD3 (MAX dimerization protein 3)
- CCT6B (chaperonin containing TCP1 subunit 6B)
- ETAA1 (ETAA1 activator of ATR kinase)
- CBX7 (chromobox 7)
- UNC119 (unc-119 lipid binding chaperone)
- LRP3 (LDL receptor related protein 3)
- MINDY3 (MINDY lysine 48 deubiquitinase 3)
- B4GALT2 (beta-1,4-galactosyltransferase 2)
- LRFN4 (leucine rich repeat and fibronectin type III domain containing 4)
- ALS2CL (ALS2 C-terminal like)
- PLA2G12A (phospholipase A2 group XIIA)
- IL18 (interleukin 18)
- PILRB (paired immunoglobin like type 2 receptor beta)
- PKIG (cAMP-dependent protein kinase inhibitor gamma)
- TRIM16 (tripartite motif containing 16)
- NPIPB3 (nuclear pore complex interacting protein family member B3)
- NDST2 (N-deacetylase and N-sulfotransferase 2)
- ECI2 (enoyl-CoA delta isomerase 2)
- CWF19L1 (CWF19 like cell cycle control factor 1)
- XAB2 (XPA binding protein 2)
- MYO9A (myosin IXA)
- NFKBIB (NFKB inhibitor beta)
- METRN (meteorin, glial cell differentiation regulator)
- SLCO4A1 (solute carrier organic anion transporter family member 4A1)
- EEF2KMT (eukaryotic elongation factor 2 lysine methyltransferase)
- SIL1 (SIL1 nucleotide exchange factor)
- URGCP (upregulator of cell proliferation)
- KRT81 (keratin 81)
- CCDC106 (coiled-coil domain containing 106)
- GLTP (glycolipid transfer protein)
- ERAP2 (endoplasmic reticulum aminopeptidase 2)
- ZMAT5 (zinc finger matrin-type 5)
- ARHGAP11A (Rho GTPase activating protein 11A)
- ACTR3B (actin related protein 3B)
- PUS7L (pseudouridine synthase 7 like)
- STK25 (serine/threonine kinase 25)
- NTSR1 (neurotensin receptor 1)
- USB1 (U6 snRNA biogenesis phosphodiesterase 1)
- FCHSD2 (FCH and double SH3 domains 2)
- PDZD7 (PDZ domain containing 7)
- ADORA3 (adenosine A3 receptor)
- KIF13B (kinesin family member 13B)
- SLC35E3 (solute carrier family 35 member E3)
- MEGF8 (multiple EGF like domains 8)
- AGPAT3 (1-acylglycerol-3-phosphate O-acyltransferase 3)
- LSM14B (LSM family member 14B)
- ERN2 (endoplasmic reticulum to nucleus signaling 2)
- RHOBTB2 (Rho related BTB domain containing 2)
- B3GNT1
- ADA2 (adenosine deaminase 2)
- PNMA1 (PNMA family member 1)
- HDHD3 (haloacid dehalogenase like hydrolase domain containing 3)
- DDX54 (DEAD-box helicase 54)
- ERMAP (erythroblast membrane associated protein (Scianna blood group))
- LIN7A (lin-7 cell polarity scaffold A)
- PGP (phosphoglycolate phosphatase)
- SCAI (suppressor of cancer cell invasion)
- BAG4 (BAG cochaperone 4)
- KANSL1L (KAT8 regulatory NSL complex subunit 1 like)
- SMPDL3A (sphingomyelin phosphodiesterase acid like 3A)
- MINDY1 (MINDY lysine 48 deubiquitinase 1)
- TRAIP (TRAF interacting protein)
- PIR (pirin)
- TASP1 (taspase 1)
- PDE6C (phosphodiesterase 6C)
- SV2A (synaptic vesicle glycoprotein 2A)
- SLC15A3 (solute carrier family 15 member 3)
- ARB2A (ARB2 cotranscriptional regulator A)
- G6PD (glucose-6-phosphate dehydrogenase)
- RAB3A (RAB3A, member RAS oncogene family)
- ARG1 (arginase 1)
- MOCS3 (molybdenum cofactor synthesis 3)
- GPALPP1 (GPALPP motifs containing 1)
- SCRIB (scribble planar cell polarity protein)
- RSF1 (remodeling and spacing factor 1)
- ZSCAN5A (zinc finger and SCAN domain containing 5A)
- STAT5A (signal transducer and activator of transcription 5A)
- TCTA (T cell leukemia translocation altered)
- FHL3 (four and a half LIM domains 3)
- DNAJB14 (DnaJ heat shock protein family (Hsp40) member B14)
- XPNPEP3 (X-prolyl aminopeptidase 3)
- FBXO3 (F-box protein 3)
- RFNG (RFNG O-fucosylpeptide 3-beta-N-acetylglucosaminyltransferase)
- WDR46 (WD repeat domain 46)
- TXLNG (taxilin gamma)
- CPNE7 (copine 7)
- ARID5A (AT-rich interaction domain 5A)
- KIAA0319L (KIAA0319 like)
- IFT56 (intraflagellar transport 56)
- ERCC6L (ERCC excision repair 6 like DNA helicase)
- CHMP7 (charged multivesicular body protein 7)
- SLC20A2 (solute carrier family 20 member 2)
- ZEB2 (zinc finger E-box binding homeobox 2)
- RAB33B (RAB33B, member RAS oncogene family)
- SUV39H1 (SUV39H1 histone lysine methyltransferase)
- BAMBI (BMP and activin membrane bound inhibitor)
- MRAS (muscle RAS oncogene homolog)
